Organism: Mus musculus
Source: Enrichr library RummaGEO DrugPerturbations 2025
Set type: genes differentially expressed after treatment with a drug or compound
Resource: https://rummageo.com/

Up-regulated or higher (171):
Acd, Aco2, Adra2b, Adtrp, Agap2, Agpat3, Ak7, Akt1, Aldh6a1, Ap5m1, APOBEC3H, Arid3a, Arid3b, Arl10, Atp13a2, Atp2a3, Bace1, Bcl9, Brd3, Cacna1h, Cad, Camkk2, Carmil2, Cd37, Cldn18,
Clic1, Colgalt2, Cops7a, Copz1, Csnk1g2, Ctrl, Cyb561a3, Cyp8b1, Dcp2, Dennd1c, Dennd4b, Dennd6b, Depdc5, Dera, Dgcr2, Dnah5, Dok3, Dync1h1, Eeig1, Elmo2, Entpd7, Epcam, Ergic3, Fbxl14, Fcmr,
Fis1, Fkbp5, Flii, Fyco1, Gdf11, Gfer, Gga2, Gpaa1, Gpr34, Gpsm3, Grk2, Grk6, H6pd, Hc, Hdac7, Hes6, Hivep3, Hps1, Ikzf3, Il27ra, Itgal, Kctd2, Kdm4a, KIAA1217, Klhl42,
Kmt2d, Kmt5b, Ksr1, Lama3, Ldlrap1, Lime1, Lmntd2, Lmo2, Lmo7, Loxl1, Lrrk1, Ltb, Marf1, Mark2, Mfn2, Mier2, Mosmo, Mta1, Psap, Mtnap1, Mvb12a, Naglu, Nckap1l, Nemp2, Nfic,
Nhej1, Nup188, Nup210, Os9, Parp11, Pde6b, Pdk1, Pdlim2, Pear1, Pigv, Pik3c2b, Pik3cg, Pitpnm2, Plcg1, Plekha2, Polr2a, Pou2af2, Psd4, Ptprcap, Rac2, Rasgrp2, Rassf2, Raver1, Rbm47, Recql5,
Rprm, Sash3, Scgb3a2, Sec14l3, Sema4b, Sirt2, Sirt7, Slamf1, Slc27a3, Smarcc2, Spib, Srp72, Srpk3, Ssh1, Sspn, Stoml1, Supt20, Syvn1, Szt2, Tbc1d10c, Tbc1d9b, Tcof1, Tet3, Thap11, Tkfc,
Tln1, Tmppe, Tnfsf9, Tnrc6b, Tom1l2, Trappc12, Trappc14, Trrap, Ttyh3, Txndc5, Uba1, Uba7, Usp5, Wars1, Was, Wdfy1, Zbtb22, Zbtb4, Zfp865, Zmiz2, ZNF282

Down-regulated or lower (252):
Abca5, Adamts14, Afg2a, Ak1, Arhgap21, Arid5a, Arih2, Arl4a, Arrdc3, Atp1a3, Atp2b1, Atp5mf, Atp5mk, Atp6ap2, Atp6v1h, Avl9, B3gnt5, Bcl11b, Bclaf1, Birc2, Btg2, Camk4, Ccdc59, Ccl2, Ccl5,
Ccnl1, Ccnl2, Cd274, Cd7, Cd86, Cdk11b, Cebpz, Cenpa, Chmp1b, Chpf, Clk1, Cma1, Cnbp, Cnot6l, Coq10b, Crispld2, Csde1, Csf3, Cxadr, Cytip, Dclre1c, Ddit3, Ddx10, Ddx24, Ddx3x,
Ddx5, Ddx50, Dennd4a, Dhx9, Dipk1a, Dnajb2, Dnajb4, Dnajb6, Dnajb9, Dnttip2, Dpf3, Ebf1, Eif2s2, Eif4b, Eif5, Erlin1, Exoc3l2, Fam107b, Fam50a, Fbxo11, Fbxw2, Fgd3, Fgf9, Flvcr1, Fnip1,
Foxp1, Fubp1, Gabarapl1, Galnt5, Gcc2, Gfi1, Gigyf2, Gla, Gmnn, Gpc4, Gtf2b, Gzma, Gzmb, H2ac25, Hbegf, Hbs1l, Hcfc1r1, Higd1a, Hmgb1, Hmgb2, Hnrnpa2b1, Hnrnpa3, Hnrnph1, Hnrnph2, Hnrnpm,
Hspa4, Hspa5, Hspa9, Igsf23, Il1b, Ilf2, Insig1, Ipo7, Iqcb1, Iqcn, Isca1, Jak2, Jmjd1c, Kdm5a, Klf9, Klhl11, Klhl7, Kmt2e, Kpna1, Kpna4, Las1l, Lmod2, Lrif1, Lrrc57, Lztfl1,
Mapk6, Marchf7, Matr3, Mbnl2, Med22, Med7, Mier1, Morf4l1, Morf4l2, Mtch2, Mynn, Nab1, Ncr1, Ndel1, Nfil3, Nkg7, Nmt2, Npr3, Nsun4, Nup153, Oga, Olfm1, Or6f1, Oser1, Ovol3,
Pbdc1, Pcf11, Pcna, Pde7a, Pdhb, Pdlim5, Pgrmc1, Phtf2, Plod2, Plpbp, Pmaip1, Pmpcb, Pnpla8, Pop4, Ppp1r10, Ppp1r11, Ppp1r12a, Prkcg, Prpf39, Psma3, Psmd9, Ptbp2, Ptp4a1, Rab44, Rab5a,
Rag1, Ranbp2, Rap1b, Rasd1, Rasl10a, Rbm18, Rbm39, Rchy1, Rhoj, Rictor, Rlf, Rlim, Rnf138, Rsl1d1, Rsrc2, Scart1, Sdcbp, Selenok, Sema5b, Shisa4, Sir2l1, Slc25a36, Slc38a2, Slu7, Smcr8,
Snap23, Snrpc, Xdh, Spty2d1, Srgn, Srsf3, Srsf7, Ssh2, St13, Stat4, Surf2, Syk, Taf1d, Taf7, Tafa2, Tagap, Tax1bp1, Tbc1d15, Tcp1, Tcp11l2, Tdp2, Tenm2, Tex10, Thoc1, Tinf2,
Tlk2, Tmem132e, Tomm20, Tomt, Top1, Tor1aip2, Tpp2, Tra2a, Tra2b, Trib1, Trim25, Txndc16, Ube2b, Ube2d3, Ubxn4, Uhrf2, Usp16, Usp6nl, Uspl1, Vamp4, Vps18, Ythdc1, Ythdf3, Zfp326, Zfp608,
Zfp655, Zfp704

Gene set: GSE180951 6 V 4 BLEOMYCIN MOUSE
Study: GSE180951
